# BRD-A50675702_-666_A375_6.0_h_10.0_um

Organism: Homo sapiens
Source: Harmonizome dataset LINCS L1000 CMAP Signatures of Differentially Expressed Genes for Small Molecules
Set type: small molecule perturbation
Association: gene-small molecule associations by differential expression of gene following small molecule perturbation
Measurement: gene expression by L1000 assay

Increased expression (62):
1060P11.3, AARS1, ADGRF5, ADGRG2, ADIRF, AGTR1, AHR, APOD, ARHGEF2, ASNS, C6orf62, CBS, CCNB1IP1, CDC50B, CHAC1, CPE, CXCL14, CXCR4, DACH1, DDIT3, DDIT4, DLK1, DPYSL2, ELN, ENPP2,
ESRP1, F13A1, FGFR1, FST, GALNT3, GARS1, H1-0, HMOX1, IGFBP7, JAG1, MAP7, MTHFD2, NUPR1, PCK2, PEG10, PERP, PHGDH, PKP2, PLXNA2, PMAIP1, PPP1R16B, PSAT1, PTGDS, PTPRO, PYCR1,
RGCC, RPS4Y1, SARS1, SGCE, SH3YL1, SRGN, STC2, SYNJ2, TPPP3, TRIB3, XBP1, XPOT

Decreased expression (37):
- ACADVL (acyl-CoA dehydrogenase very long chain)
- ADA (adenosine deaminase)
- AKAP7 (A-kinase anchoring protein 7)
- AMIGO2 (adhesion molecule with Ig like domain 2)
- CENPE (centromere protein E)
- COL7A1 (collagen type VII alpha 1 chain)
- CPS1 (carbamoyl-phosphate synthase 1)
- CXCL5 (C-X-C motif chemokine ligand 5)
- EIF2S3 (eukaryotic translation initiation factor 2 subunit gamma)
- GALNT14 (polypeptide N-acetylgalactosaminyltransferase 14)
- GALNT2 (polypeptide N-acetylgalactosaminyltransferase 2)
- GALNT7 (polypeptide N-acetylgalactosaminyltransferase 7)
- GOLGA8A (golgin A8 family member A)
- HMG20B (high mobility group 20B)
- IRS2 (insulin receptor substrate 2)
- KYNU (kynureninase)
- MAGEA1 (MAGE family member A1)
- MAGEA12 (MAGE family member A12)
- MAGEA3 (MAGE family member A3)
- MAGEA6 (MAGE family member A6)
- NTS (neurotensin)
- PLCB3 (phospholipase C beta 3)
- PRAME (PRAME nuclear receptor transcriptional regulator)
- PSCA (prostate stem cell antigen)
- RARRES1 (retinoic acid receptor responder 1)
- RHOB (ras homolog family member B)
- ROBO1 (roundabout guidance receptor 1)
- S100A8 (S100 calcium binding protein A8)
- SEPTIN6 (septin 6)
- SORBS1 (sorbin and SH3 domain containing 1)
- TBC1D9B (TBC1 domain family member 9B)
- TFPI2 (tissue factor pathway inhibitor 2)
- TGM2 (transglutaminase 2)
- TKTL1 (transketolase like 1)
- TMEM164 (transmembrane protein 164)
- WNT5A (Wnt family member 5A)
- XIST (X inactive specific transcript)
